Organism: Homo sapiens
Source: Enrichr library L1000 Kinase and GPCR Perturbations
Set type: genes differentially expressed after knockdown, knockout, mutation or overexpression of the named gene
Resource: https://clue.io/

Up-regulated or higher (300):
ACR, ACSBG1, ACTG1, ADAM20, ADAMTSL2, ADARB1, ADPRH, ADRA1A, AGRP, ALDOA, ARHGAP26, ARHGEF4, ASCL3, ASMTL-AS1, ATF7, ATG10, ATP2B3, ATXN3L, AVP, AVPR1A, BAIAP2L2, BCL2L10, BCORL1, BMP8A, BUD31,
C14ORF56, C1orf35, C2CD3, CA5A, CARD14, CBL, CBX8, CCDC30, CD40LG, CDK13, CDX4, CEACAM21, CEACAM4, CELF3, CEND1, CEP112, CHMP4A, CHRNB3, CHRND, CIB2, CNTNAP1, CRCP, CST8, CT55, CTIF,
CYLC1, CYP19A1, CYP2R1, DDX28, DGKQ, DIPK2B, DLGAP4, DNAH17, DNAH3, DOCK5, DOCK9, DRD2, DRICH1, DUOX1, DVL2, EPN3, FAIM2, FAM66D, FAM76A, FAM86C1P, FBXL18, FBXW10B, FEM1B, FGF23, FLJ13224,
FLJ20712, FMO6P, FN3K, FOXK2, GABRG3, GABRR1, GBX1, GCC1, GJA9, GK2, GP9, GPLD1, GPR21, GPR25, GPR27, GPR31, GPR35, GPR68, GRIN1, GRIN2B, GRIN2D, GSTCD, GUCY2D, H2AC15, H2AC16,
H2AC18, H2AC4, H2BC14, H2BC15, H2BC3, H3C1, H4C13, HARS1, HCN4, HCRT, HECW1, HES2, HLA-DOA, HPS6, HRH3, HS3ST3B1, HTR4, HTR6, HYDIN, IFNA10, IFNA16, IFT22, IKZF2, IL17A, IMPDH1,
INPP5B, IQSEC3, KALRN, KCNA1, KCNA2, KCNC3, KCNJ14, KCNK7, KIAA1654, KIR3DX1, KLHL1, KREMEN2, LATS1, LBX1, LDB3, LFNG, LHCGR, LHX5, LILRA6, LIMK1, LINC00474, LINC00574, LMTK1, LOC100128640, LOC100130331,
LOC100131510, LOC100506571, LOC647070, LOC730227, LRRC37BP1, LYZL6, MAGIX, MAML3, MAP2K5, MAP2K7, MARK2, MASP2, MC3R, MCM3AP, MDM2, MEGF6, MGAT5, MIP, MPPED1, MUSK, MYF5, MYO5A, MYOC, N4BP1, NCDN,
NEU3, NFATC4, NOAZFP, NPHP1, NPPC, NPY6RP, NUP214, OBP2A, OCLM, OGFR, OR12D2, OR3A1, OR7C2, OTUD4, PAX1, PCDHB1, PDE11A, PDPR, PDZD7, PHF20, PHYHIP, PKD2L2, PLA2G3, PLEKHH3, PMFBP1,
PMS2P2, PODNL1, POLR2J4, POU2F3, PPFIA3, PPIP5K1, PRDM11, PRKX, PRLH, PRO2964, PSG1, PTCH2, PTGIR, PVT1, RAPSN, RFPL3, RFX3, RHBDF2, RIMS2, RNF122, ROBO4, RPL18, RPS3A, RPS6KA6, RRH,
SCAMP5, SCAND2P, SCIN, SCN10A, SCNN1D, SCNN1G, SEPTIN4, SH3GL3, SIGLEC7, SIRPB1, SLC11A1, SLC13A2, SLC22A14, SLC22A17, SLC25A6, SLC30A4, SLC38A12, SLC49A3, SLC5A5, SLC6A7, SMAD5-AS1, SMG6, SMOX, SNTA1, SOS2,
SP100, SPATA6L, SPHK2, SPN, SPR, SPTBN4, SRPK2, STARD5, STAT2, STX17, SYT12, TAF4B, TBC1D1, TBC1D29P, TBC1D2B, TBX1, TBX4, TBX6, TEP1, TEX28, TEX41, TGFBRAP1, TMEM212, TMEM53, TOP3A,
TP53AIP1, TP53BP2, TPI1, TRIM46, TRIM62, TRMT44, TRMT9B, TRPC2, TRPV5, TSNAXIP1, TSPO2, UBOX5, ULK4, USP36, VPS53, VWA7, WNT16, XKR8, YTHDF2, YWHAH-AS1, ZNF280B, ZNF3, ZNF460, ZNRF4, ZRSR2

Down-regulated or lower (300):
DCUN1D2, BNIP1, ENOX1, NLK, CRX, GABRA3, NAT8B, NIPAL3, THAP9, EXOC6B, RBMY2FP, GAB1, ZNF613, CCAR2, INSL5, SPATA31C2, IL5, ASTE1, AMOT, PPIA, SEMG2, PAX4, OGG1, BRD7P3, XYLB,
PPY, CRYBB2, LINC00588, GGTLC2, ST14, RAB8A, AGAP2, ELAC1, PLAAT2, ZNF41, RAD21L1, PRDM9, C3orf36, VPS16, TMEM184B, DRG2, PAQR5, OR7E87P, KPTN, RPS20, SLC39A1, CMA1, PRKN, TUBB7P, SP2,
CRYBA4, ADRB1, RPL7, PDC, ATXN7L1, MAGEB3, TBL1Y, IL9R, MKRN7P, LPAR4, PCDHB17P, HMGN4, DDX4, PNLIPRP2, BAG3, WNT2B, RAD23B, NPVF, ZNF234, TLX1, GPR37L1, LILRP2, MTNAP1, HTR7P1, ZFPL1,
UTY, IMPG1, CHTOP, AQP7, C13ORF41, TREH, ZXDB, CD101, PLSCR2, AGBL3, ZNF235, KCNG1, OR1F1, PPIL2, CBX3, E2F2, NF1, NTN3, HOXD12, WDR62, GFI1B, TAS2R9, NAG18, KCNMB2, IL36A,
NHLH2, SMIM2, SPACA1, PTGDR, IGHV5-78, SPINT3, CFAP43, HOXA2, KSR1, USP49, APOL5, TNKS, GLYR1, MYH13, IGSF9B, USP2, GALR2, LOC57399, ZNF135, CEP63, BTBD7, AP4S1, PGRMC1, ULBP2, ZSCAN32,
GYPE, CDH8, PKD1L1-AS1, ENTREP2, CACNA1I, BTF3P11, IL13, IFNA8, PDX1, ELOA2, MIR622, GARNL3, PDE7B, PPIAL4A, CFAP68, MAGEB4, GRIA4, AKTIP, TCAP, TUBAL3, TRPC1, TNRC6B, GRIK1, RHAG, PRKAG1,
IMPG2, F2RL3, NCR1, PYY, SLC7A9, OR2B2, KMT2D, BEST2, H2BC11, ZDHHC17, TPT1P8, NOL12, PPP2R5E, CRHR1, PLEKHG3, TRPC7, RNF17, CAPZB, A4GALT, ITGA2B, POFUT2, DUX4L8, TLL1, ITGB1BP1, SMIM7,
TNFRSF10D, CA1, INS, PRRG3, SEMA6C, KIAA0509, OR10H1, MTNR1A, HAND2, DNASE1, ZNF80, LAMA4, JRK, REM1, ZNF133, PTH, MMP16, NGB, LOC220077, SEMA3D, AANAT, CHRNA10, SEC14L3, ARL2BP, SNTB2,
POU3F3, EPHB2, KCNB2, GCNT4, POU3F4, CLCN5, CHM, IFNA2, AKAP7, KCNV2, CBARP, NKX6-1, TIPARP, IFNA21, TRPC3, TRBV10-2, UBC, KRT3, FAM114A2, ABCC9, TTTY2, PYGO1, PPP6R2, PDE6C, AIPL1,
PRPH2, SYCP1, TUBA8, CNDP2, ANP32CP, ANAPC13, DGCR11, FOXJ2, RBBP9, ARMC8, AIRE, ANKRD53, HHLA2, KIF1C, GP5, TRIM23, NR2F6, NPFF, LILRA5, CAPN10, TTC38, BOK, LGALS2, XCR1, SPATA31F2P,
PRY, ARHGAP28, ZFP36L1, MOGAT2, KRTAP5-9, KRTAP1-3, PDE6H, TNP2, ACOXL, CYSLTR1, TTTY14, HNF4A, SIGLEC8, ZFYVE9, GPR75, DUX1, MGC4859, FRS3, IL9, CRISP1, SGSM3, ACTB, HUNK, NR5A2, ADAM3A,
KCNA6, OR1F2P, OR2F2, CLCA3P, LOC100505960, PBOV1, CCR8, CACNA1G, GFM1, PTGER3, GPR107, NIN, GRIK4, CEMP1, TMCO1, PCDHA2, KLHL36, EXOSC1, BRINP2, MON1B, FBXO4, RS1, POTEKP, ANKRD36BP2, IL12B

Gene list: CDK5 knockdown 96h PC3
